Set: CPC013 VCAP 6H-BRD-K66359319-10.0
Species: Homo sapiens
Database: Enrichr library LINCS L1000 Chem Pert
Set type: genes differentially expressed after treatment with a drug or compound
Resource: https://clue.io/

Up-regulated or higher (29):
DEPDC5, ADGRB1, CCDC25, AAGAB, FN1, GCAT, BAHD1, FYN, EHMT1, DHRS2, BABAM2, GNL3L, PUM2, BNIP3L, H4C4, DDX52, BTN2A1, C2orf68, CALM1, AKT3, C6orf62, CPNE6, RALGDS, TMEM267, DHRS12,
DUSP3, EIF1AX, CCL5, APOB

Down-regulated or lower (21):
- ANKRA2 (ankyrin repeat family A member 2)
- BEX4 (brain expressed X-linked 4)
- CXCL2 (C-X-C motif chemokine ligand 2)
- CXCR5 (C-X-C motif chemokine receptor 5)
- CYCS (cytochrome c, somatic)
- DVL1 (dishevelled segment polarity protein 1)
- EFCAB11 (EF-hand calcium binding domain 11)
- EIF1AX (eukaryotic translation initiation factor 1A X-linked)
- EPAS1 (endothelial PAS domain protein 1)
- FASTKD5 (FASTK mitochondrial RNA regulator 5)
- FOXM1 (forkhead box M1)
- IDS (iduronate 2-sulfatase)
- ITSN1 (intersectin 1)
- KCNMA1 (potassium calcium-activated channel subfamily M alpha 1)
- KDM6A (lysine demethylase 6A)
- NPAS2 (neuronal PAS domain protein 2)
- NRXN2 (neurexin 2)
- NRXN3 (neurexin 3)
- PHC1 (polyhomeotic homolog 1)
- PRAMEF11 (PRAME family member 11)
- TBC1D1 (TBC1 domain family member 1)
